# BB-63-AW70_10uM

Organism: Homo sapiens
Source: Harmonizome dataset NIBR DRUG-seq U2OS MoA Box Gene Expression Profiles
Set type: drug perturbation
Association: gene-drug perturbation associations by differential expression of gene following drug perturbation
Measurement: gene expression by RNA-seq

Dose=10uM, 9-Chloro-2-(furan-2-yl)-[1,2,4]triazolo[1,5-c]quinazolin-5-amine, Adenosine Receptor Antagonists targeting ADORA1, ADORA2A, ADORA2B, ADORA3 (Novartis, 2690)

Increased expression (15):
- ATF4 (activating transcription factor 4)
- BAG1 (BAG cochaperone 1)
- NUPR1 (nuclear protein 1, transcriptional regulator)
- HDAC5 (histone deacetylase 5)
- NNMT (nicotinamide N-methyltransferase)
- MANBAL (mannosidase beta like)
- SLC3A2 (solute carrier family 3 member 2)
- EIF4EBP1 (eukaryotic translation initiation factor 4E binding protein 1)
- TMEM258 (transmembrane protein 258)
- TRAP1 (TNF receptor associated protein 1)
- NT5DC2 (5'-nucleotidase domain containing 2)
- UPP1 (uridine phosphorylase 1)
- FKBP9 (FKBP prolyl isomerase 9)
- SHMT2 (serine hydroxymethyltransferase 2)
- APOBEC3B (apolipoprotein B mRNA editing enzyme catalytic subunit 3B)

Decreased expression (11):
- KRT17 (keratin 17)
- CALB2 (calbindin 2)
- KRT75 (keratin 75)
- TFDP1 (transcription factor Dp-1)
- TAGLN (transgelin)
- RTN4R (reticulon 4 receptor)
- DNAJB1 (DnaJ heat shock protein family (Hsp40) member B1)
- SSC4D (scavenger receptor cysteine rich family member with 4 domains)
- GP6 (glycoprotein VI platelet)
- AARD (alanine and arginine rich domain containing protein)
- STXBP1 (syntaxin binding protein 1)

Link: https://pubchem.ncbi.nlm.nih.gov/compound/2690
